Diclofensine
Homo sapiens, Enrichr library LINCS L1000 Chem Pert Consensus Sigs

Set type: genes differentially expressed after treatment with a drug or compound
Resource: https://maayanlab.cloud/sigcom-lincs/#/Download

Up-regulated or higher (245):
ZSCAN18, LMO4, SNRPG, NSG1, RESF1, COX16, MT1F, POLG2, LGALS4, RIDA, TRMT2B, WIF1, HOMER1, PELI2, DDX50, CLDN10, PLPBP, PPP1R3C, SRGN, TOX, DEFB1, AOC1, PLA2G2A, S100A7, COMMD8,
LSM1, HOPX, SMAGP, MAL, FNTA, S100A9, F2RL1, AREG, SRC, ARPC3, LCN2, CD52, MCUR1, MCTS1, RGS2, EHF, NQO1, CXCL12, PRPF4, SLC2A10, CXCL14, BDH2, EFNB2, ID4, GGH,
TMEM33, CRYBG1, LY96, ACTA2, GPX3, KRCC1, AKR1B10, TFPI, C7, PLIN2, GLTP, GPX2, ITGB1BP1, LYPLA1, MRPS33, KDSR, KLK10, RPP30, COX7B, AZIN1, TRIM38, MMP7, IER3IP1, CD48, NR1H3,
EVI2A, NUDT11, VPS35, RPA3, THAP1, LRRC17, BAMBI, WASHC3, CAPG, UBE2W, CXCL8, ASCL1, SLIT2, KLK6, CDC42, STEAP1, EAF2, GPM6B, KRT5, ERAP2, VCAM1, PNO1, S100P, POLR2G, TRIM29,
COL2A1, NFIB, UGCG, LDB2, SUCLG1, RPL39L, MRPL48, TOR1A, SKP1, PFDN5, FAM107A, PTX3, ZBTB10, TIPRL, NIT2, ADD3, ESR1, GOLGA7, UCHL1, BBX, IGF1, DPH5, BCL2A1, PHLDA1, LPL,
PLAT, AK4, CD59, ALDH3B2, TSPAN4, SLPI, ECHDC2, LGALS3, ZNF91, TYRP1, S100A8, CHMP2B, MNAT1, PBX1, DNAJB9, LIPT1, CLEC2B, ANXA1, FBXO11, CIAO3, RBBP8, NRCAM, SIRT5, NUP37, HAL,
CLCA1, MAGT1, KRT23, CHI3L1, TIMM8B, ZNF586, SCD5, KRT14, CKS2, CLU, SCYL2, CD9, MRPL39, KLK11, HTRA1, PRNP, PI3, HMOX1, SERPINB5, PRR5L, ETV1, ASRGL1, KCNJ15, SQOR, SCRG1,
QTMAN, RAD54B, CBR3, DOK5, PSMD10, ZNHIT3, ANXA6, EYA2, MBP, FERMT1, S100A2, MRPS16, IFIT5, NT5E, CD69, TEX30, DDIT4, AKT3, CPVL, TSPAN31, CDC42SE1, HAT1, ATF3, HPGD, STX8,
MAB21L2, NMI, EIF5, ACAT2, STK3, DLST, CHEK2, LEFTY1, MAFB, ARMCX2, YWHAZ, COMMD10, GPX7, VTCN1, CRABP1, GGPS1, SNRPD2, PDIA3, MAFF, SYNM, RBP1, ZNF652, ELF5, MYLK, ARHGAP32,
ENY2, ALG5, METTL5, FABP4, PEX2, HLA-DRA, AKR1C3, SFRP1, GSTO1, THAP12, TXNDC9, KLF5, FAM162A, GALNT3, UBL5, GLDC, ENC1, DDIT3, LYRM1, TGFBR2

Down-regulated or lower (244):
ABL1, ACADVL, ADCY1, AGTR1, AKT1, ALB, ALOX5, ANAPC2, APLP2, APOD, AQP3, ARHGAP29, ARHGAP4, ARID1A, ARNT2, ATP13A1, ATP2A3, ATP6V0D1, B4GALT3, BPHL, BSG, BTBD3, C2CD5, CACNA1D, CAMSAP2,
CAPNS1, CCDC86, CCN3, CCR2, CD320, CD37, CD40, CD46, CD55, CDC34, CDC42BPB, CDK5RAP3, CDKN2A, CEACAM5, CELSR1, CHGB, CHST2, CITED2, CKB, CLEC16A, CLSTN1, CNPY3, COL15A1, COL4A5, COL7A1,
COL9A2, COMT, CPSF1, CRISP3, CSGALNACT1, CST1, CST6, CTSA, CYFIP2, DCLK1, DEGS1, DGCR2, DHX30, DMPK, DNAJB2, DNAJC12, DNMT1, DPP4, DST, DUSP10, E2F2, EEF1A2, EIF2AK1, EIF3B, ELANE,
ELOVL5, EPB41L3, EPS8, ESYT1, EXOC3, EXOC7, FAM117A, FASN, FCER2, FDXR, FKBP4, FOXA1, FOXO1, GALNT2, GATA2, GDF15, GNA11, GNAI1, GREM1, GRIA2, GRINA, GRN, GSE1, GSPT1, GSTA1,
HDC, HGS, HLA-DQA1, HMG20B, HNRNPA1, IFITM3, IGF2R, IKZF1, INHBA, INPP5A, INTS1, IRS2, ITGAM, ITGB1, ITPRID2, KCNK3, KCNN2, KCNS3, KDR, LONP1, MAF, MAGEA3, MAGEA6, MAP3K5, MAP7,
MAPKAPK2, MBTPS1, MCAM, MED15, MICAL2, MICAL3, MICALL2, MID1, MRPS2, MX1, MYH9, MYO1D, NAPA, NCOR2, NCSTN, NEFH, NELL2, NID1, NOTCH2, NPTN, NR4A2, NUP85, NVL, NXN, OGDH,
ORC1, OSBPL10, OSR2, P4HB, PACSIN2, PAEP, PEG10, PGGHG, PGRMC2, PI4KA, PIEZO1, PIEZO2, PIK3CA, PLAAT3, PLXNB2, PLXND1, PMP22, PNPLA6, PON3, POR, POU2AF1, PPOX, PPP3CA, PRDX2, PRKCSH,
PRSS8, PRTN3, PSMB5, PXN, RAI14, RBPMS, REEP1, RET, RGCC, RNF167, RNH1, ROGDI, RRP12, RTN1, RUNX3, SDHA, SECISBP2L, SEMA3B, SERPINA1, SERPINI1, SFTPA2, SFTPB, SIK1, SLC16A6, SLC25A1,
SLC38A10, SLC6A8, SLC7A5, SNAP25, SPATA20, SPOCK1, SPP1, SPRED2, SPTSSA, SRSF11, SUN1, SUPV3L1, SYNE2, TACC2, TBC1D9, TBCD, TCIM, TENT4A, TFF1, TFR2, TGFB1, TGFB1I1, TGFBI, TLN1, TM7SF2,
TMEM158, TMPRSS2, TMSB15A, TPCN1, TPPP3, TPSAB1, TPSB2, TSPAN15, TUBB3, TUBB4B, TUBG1, TYMP, UBAP2L, UBB, VEGFA, YBX3, YWHAH, ZDHHC11, ZZEF1
